Organism: Homo sapiens
Source: Harmonizome dataset Tahoe Therapeutics Tahoe 100M Perturbation Atlas
Set type: drug perturbation
Association: gene-drug perturbation associations by differential expression of gene following drug perturbation
Measurement: gene expression by RNA-seq

Increased expression (100):
FN1, IGFBP3, HMGA2, LOX, ITPR1, PCBP2, CAMK1D, CYP1B1, CXCL8, MEF2A, PTGS2, FTH1, SERPINE2, RABGEF1, ERO1A, SCD, FAM20C, GLCCI1, HSP90AB1, GRB10, PHLDA1, ABCA1, VMP1, FBN1, PSD3,
HERC4, DPYD, PDE4D, BTG1, CSGALNACT1, LIMCH1, SERPINE1, MAGI2, FTL, EDIL3, TMSB10, AADAC, HILPDA, PTMA, ZFP36L1, TIMP1, PLIN2, MRPS6, ENO1, PGK1, MEMO1, CANX, S100A6, PABPC1, COL12A1,
PAPPA, MKLN1, RBPJ, NRG1, RAB1A, MAML3, BZW1, MSRB3, PTPN12, LDHA, PDE7B, P4HB, DNER, BNIP3L, LOC102724023, WLS, GNB1, APLP2, HNRNPA1, CLIC4, GPC6, NTN4, TMEM41B, BNIP3, TRA2A,
SEMA3A, EGR1, GREB1L, CYP51A1, RUNX2, ASCC3, JUN, TGFB1, PID1, ITGB3, ZCCHC7, RAI14, TIMP3, COL7A1, WSB1, OXR1, GLIS3, SQSTM1, PPP1R15A, ENO2, HTRA3, ARIH1, LOC112694756, CA12, UBE2R2

Decreased expression (100):
NAMPT VIM MT2A ELL2 GAPDH SMAD3 HIF1A RBMS3 HSP90B1 NDRG1 HIVEP2 CD44 AKAP12 NAV2 RUNX1 FNDC3B ITGA2 RICTOR GOLGA4 CDCP1 SIPA1L1 GPRC5A PALM2AKAP2 LRRC49 FBXL13
DOCK4 USP34 DCBLD2 MAP4K4 BMAL2 KLF6 GPAT3 MYO6 ATXN1 PDE8A AHNAK CTNND1 SAMD4A OSMR PPFIBP1 GALNT2 KDM7A MSN EFNA5 SPRED1 NRP1 MYH9 SLFN5 MAST4 ITGB1
ACTR2 SBF2 BACE2 FLNB NPC1 RPS2 DPYSL3 SPAG9 AP2B1 ROCK1 PIP4K2A DUSP5 TNIP1 NBAS PTPN14 EXOC6B PRELID2 ANK2 TBC1D5 MAN2A1 KIAA1217 SH3KBP1 ARHGAP26 TM4SF1 ANKRD36
WWTR1 EGFR JMJD1C LPP EEF1A1 NEDD4L PELI1 PTPRM DAB2 RPL17-C18orf32 RB1CC1 MPZL1 RAP1B GRAMD1B RNF149 TMTC2 MAP1B RPL9 FAM3C EEF2 ECE1 RPS6 ANXA1 PARD3 MYCBP2

Gene list: Neratinib_NCI-H1792
Neratinib perturbation in NCI-H1792 cell line (Tahoe Therapeutics)
